# 28d ADP

Organism: Rattus norvegicus
Source: Enrichr library TG GATES 2020
Set type: genes differentially expressed in rat or human cells and tissues after a compound
Resource: https://toxico.nibiohn.go.jp/english/

Genes (76):
- Zdhhc23 (zDHHC palmitoyltransferase 23)
- Raph1 (Ras association (RalGDS/AF-6) and pleckstrin homology domains 1)
- Rab40b (Rab40b, member RAS oncogene family)
- Cxcl13 (C-X-C motif chemokine ligand 13)
- Dhcr7 (7-dehydrocholesterol reductase)
- Aldh1b1 (aldehyde dehydrogenase 1 family, member B1)
- Jchain (joining chain of multimeric IgA and IgM)
- GM13377
- Cystm1 (cysteine-rich transmembrane module containing 1)
- Cxcl9 (C-X-C motif chemokine ligand 9)
- Pik3c3 (phosphatidylinositol 3-kinase, catalytic subunit type 3)
- Igll2 (immunoglobulin lambda like polypeptide 2)
- Adora2b (adenosine A2B receptor)
- Abhd2 (abhydrolase domain containing 2, acylglycerol lipase)
- Ca1 (carbonic anhydrase 1)
- Rbm48 (RNA binding motif protein 48)
- Nrep (neuronal regeneration related protein)
- Ugt2b34l1 (UDP glucuronosyltransferase 2 family, polypeptide B34 like 1)
- Tmem97 (transmembrane protein 97)
- NUDT10
- Hao2 (hydroxyacid oxidase 2)
- Cd14 (CD14 molecule)
- Epha3 (Eph receptor A3)
- Arrdc3 (arrestin domain containing 3)
- Bmp8a (bone morphogenetic protein 8a)
- Ugt2b34 (UDP glucuronosyltransferase 2 family, polypeptide B34)
- Gsta3 (glutathione S-transferase alpha 3)
- Pip4p2 (phosphatidylinositol-4,5-bisphosphate 4-phosphatase 2)
- Rt1-ec2 (RT1 class Ib, locus EC2)
- Trim47 (tripartite motif-containing 47)
- Sh3yl1 (SH3 and SYLF domain containing 1)
- Cndp2 (carnosine dipeptidase 2)
- Vav2 (vav guanine nucleotide exchange factor 2)
- Csrp1 (cysteine and glycine-rich protein 1)
- Gbp7 (guanylate binding protein 7)
- Echdc1 (ethylmalonyl-CoA decarboxylase 1)
- Esm1 (endothelial cell-specific molecule 1)
- Popdc2 (popeye domain cAMP effector 2)
- Ildr2 (immunoglobulin-like domain containing receptor 2)
- Por (cytochrome p450 oxidoreductase)
- Stac3 (SH3 and cysteine rich domain 3)
- Pmvk (phosphomevalonate kinase)
- Rgs5 (regulator of G-protein signaling 5)
- Psmb9 (proteasome 20S subunit beta 9)
- Ccnd1 (cyclin D1)
- Slc34a2 (solute carrier family 34 member 2)
- Crat (carnitine O-acetyltransferase)
- Abcc3 (ATP binding cassette subfamily C member 3)
- Aldh1a1 (aldehyde dehydrogenase 1 family, member A1)
- Sult2a6 (sulfotransferase family 2A, dehydroepiandrosterone (DHEA)-preferring, member 6)
- Zfp697 (zinc finger protein 697)
- Crybg2 (crystallin beta-gamma domain containing 2)
- Hsd17b7 (hydroxysteroid (17-beta) dehydrogenase 7)
- Cyp1a1 (cytochrome P450, family 1, subfamily a, polypeptide 1)
- Acss2 (acyl-CoA synthetase short-chain family member 2)
- LOC102546766 (uncharacterized LOC102546766)
- App (amyloid beta precursor protein)
- Dcn (decorin)
- Spin2b (spindlin family member 2B)
- Esr1 (estrogen receptor 1)
- Gstt1 (glutathione S-transferase theta 1)
- Ugt2b1 (UDP glucuronosyltransferase 2 family, polypeptide B1)
- Nectin2 (nectin cell adhesion molecule 2)
- St6galnac4 (ST6 N-acetylgalactosaminide alpha-2,6-sialyltransferase 4)
- Prelid2 (PRELI domain containing 2)
- Stn1 (STN1 subunit of CST complex)
- Xiap (X-linked inhibitor of apoptosis)
- Gstm3 (glutathione S-transferase mu 3)
- Oas1a (2'-5' oligoadenylate synthetase 1A)
- LOC501038
- Efna5 (ephrin A5)
- Tars1 (threonyl-tRNA synthetase 1)
- Pggt1b (protein geranylgeranyltransferase type I subunit beta)
- Tfrc (transferrin receptor)
- Adh1c (alcohol dehydrogenase 1C (class I), gamma polypeptide)
- Gstt3 (glutathione S-transferase, theta 3)
